# NN-Dimethylformamide-2100 mg/kg in Saline-Rat-Liver-0.25d

Organism: Rattus norvegicus
Source: Enrichr library DrugMatrix
Set type: genes differentially expressed in rat or human cells and tissues after a compound
Resource: https://ntp.niehs.nih.gov/drugmatrix/

Up-regulated or higher (287):
C17h6orf62-ps1, Asic3, As3mt, Pxmp4, Tns1, Cyp3a18, Ifrd1, Dusp2, Msmo1, Pabir1, Ppp1r3c, Mmp2, Inmt, Decr1, Serpina3m, Pld2, Cyp2c6, Fth1, Nrbp2, Ankrd13c, Eif2s1, Slc25a33, Cyp2e1, Usp2, Pgap6,
Stk38, Gpha2, Pcbp1, Pxmp2, Ftcd, Cpt1a, Acly, Lman1, Fasn, Cpb2, Pfkfb1, Cxcl1, Retreg1, Uox, Anapc2, Ccdc47, Vps51, Slc7a12, Dapk1, Ppp4r3a, Tmed9, Minpp1, Cp, Acadl, Hmgb1,
Cyb5a, Ehhadh, Park7, Gars1, Ptpn7, Slc19a2, Eif5, Katnbl1, Tmed7, Serpini2, Uqcrh, Sds, Med1, Ndufa3, Gusb, Mfsd2a, Irf2bpl, Ubl3, Rbbp7, Ubqln4, Prodh2, Aadat, Aox1, Ddc, Etfb,
Nlgn2, Capn15, Abcb11, Hnrnpm, Banf1, Ndufa5, Rdh16, Puf60, Pigu, Aldh6a1, Ghdc, Mag, Popdc2, Ctsl, LOC679725, Cltc, Itih4, Sptbn1, Psmd2, Selenop, Kmt2b, Lyplal1, Bach1, Pon1, Hadhb,
Inhbe, Hmgcr, Akap4, Cbs, Ppp2cb, Mgat3, Cdv3l1, Tgoln2, Pon2, Prpsap2, A2m, Aldh3a2, Pgcka1, Slc25a25, Alcam, Immt, Atp5f1c, Stt3b, Atp2b1, Hspa5, Rps8, Kdelr2, Chst10, Rrbp1, Mat1a,
Shmt2, Uqcrc2, Mrps35, Gys2, Nudt4, Etnk1, Chpt1, Dsp, Ibsp, Pah, Fam120a, Acadvl, Ywhag, Hmga2, Cpn1, Gatad2b, Cyp7a1, Ddx24, Furin, Mvd, Enpp3, Ephx2, Taldo1, Tacr1, Nr0b2,
Msrb1, Syvn1, Fabp1, Rai14, Luc7l2, Irak1, Apoe, Zfp354a, Il6r, Slc38a4, Stat2, Tln2, Rpl32, Ppcs, Larp4b, Upb1, Gdf15, Degs1, Sult1a1, Glul, F5, Lage3, Cyp51, Tfrc, Dus1l,
Tat, Wsb2, Atp5f1a, Nsun2, Emc3, Tm9sf2, Atp1b1, Serpina3n, Vdac3, Igfbp2, Vegfa, Enc1, Rnase4, Sar1b, Ip6k1, Adora3, Gc, Rps11, Asxl1, Pitpnb, Tsku, Son, Pgam1, Bnip3l, Hrg,
Os9, Alpk3, Mbd3, Ece1, Marchf6, Kcna2, Sert1, Cdc50a, Eif4g2, Scn4a, Ythdf3, Itih3, Rps3a, Serp1, Snw1, Slc38a2, C9h2orf69, Mrpl41, Nptxr, Sars1, Slco2b1, Smad5, Stat3, Gadd45a, Acsl4,
F10, Pck1, Ahcy, Spcs3, Pts, Rrp7a, Serpind1, Alas1, Perp, Pecr, Cyp3a23-3a1, Serping1, Sumo3, Spon2, C8b, Tmem150a, Prph, Atp5mc1, Agt, Glod5, Prodh1, Mrfap1, Mtss1, Vmp1, Wbp1l,
Hmgn1, Rmnd5a, Sdc2, Cisd1, Trnt1, Hfe, Gbe1, Amfr, C3, Rpl6, Nupr1, Lipc, Apoa1, Sorbs1, Slc6a12, Ccng1, Fetub, Papss1, Rps17, Rab6a, Acss2, Uso1, UGT1A6, Ube2b, Dgat2,
Odc1, Btg2, Hprt1, Ube2g2, Auh, Faap24, Tnf, Hspa8, Mrps5, Ang, Dpp4, Herpud1

Down-regulated or lower (313):
Timm23 Rps10 Bet1 Plrg1 Rack1 Kynu Ccs Ugt2b15 Maob Cideb Eci3 Txndc15 Cmpk1 Tuba1b Ndufb10 Csde1 Esd Ssna1 P4hb Rpl10a Hikeshi Apoa2 Prdx1 Npm1 Akr1c14
Psmg1 Psmb9 Lamtor1 Amacr Psmb10 Adh1c Pacc1 Map2k5 Alad Acaa1b Gstm1 Gsta3 Fabp7 Fcf1 Ube2r2 Sccpdh Alb Apoc1 Clec4f Mrps23 Dnpep Sub1 Baat Mcee Rps19 Mst1
Sec22b Ccl6 Hsd17b6 C4bpb Selenow Vps29 Rpl23 Plpp3 Dcxr Retsat Nr1h4 Calm2 Swi5 Cd302 Cyp2c22 Erp29 Actl6a Psmb7 Ncl-ps1 Mrps16 Vtn Kansl1l Rnh1 Rnls Apcs
Ndufs7 Gemin6 Lyve1 Adi1 Ammecr1l Insig2 Csad Lias Canx Pdia3 Arhgef19 Cycs Tmbim6 Rarres2 Psma5 Hal Ethe1 Fkbp11 Agxt2 Cth Orm1 Ugdh Pdia4 Fbp1 Suclg1
Akr1d1 Rbis Hoga1 Dhtkd1 Crem Mtarc1 Cfi Ppp2r1b Acsl1 S100a16 Pgrmc1 Slc27a2 Hao2 Azgp1 Plpbp Sigmar1 Dnase1l3 Proc G0s2 Rab11a Fah LOC498277 Trir Id3 Macrod1
Enpep Fads1 Stap2 Hsd3b7 C9 Acox2 Timm13 Fmo1 Cdo1 Dio1 Psmd6 Phb2 Atp5f1d Psmd4 Selenbp1 Slc2a2 Haao Mbl1 Nme3 Hadh Bsg Sod1 Cyp2c11 Pemt Ephx1
Atp5mc3 Nipsnap1 Cavin3 Prdx4 Tyrobp Lcat Rpl39 Ei24 Adtrp Psma1 Mgst1 Pdia5 Lamtor4 Tspan12 Pfdn5 Rcbtb2 LOC120101643 Fkbp1a Echs1 Ces1e Camk1 Exosc4 Mrpl53 Stac3 Naxd
Sdhb Atp5po Sf3b2 Tmem256 LOC100910973 Nedd8 Gsta2 Sult1e1 Csrp1 Nrep Atp6v0b Hp Serpina3c Nit2 Grpel1 Gclm LOC685548 Cyp2a2 Ctdsp1 Mgmt Mpc1 SULT1C1 Pnp Ca3 Cldn3
Mal2 Gckr Selenof Gdi2 Ugp2 Txn1 Ces1c Grhpr Dpys Hspe1 Vps25 Tst Anp32a RGD1565157 Golga7 Abcc2 Mpst Psma4 Lsr Gnmt Gjb1 Tmem223 Rpl10 Cbr4 Sod2
Crym Kgd4 Dmgdh Ppp1cc Churc1 Tmed2 Isca2 Emc2 Ldhal1 Uxt Aif1 Osgin1 Enpp2 RGD1564906 Ciao2a Hbs1l C18h18orf32 Hmgcs1 Oaf Cebpa RGD1565889 Rnf130 Echdc2 Hacd2 Dstn
Sft2d1 Tbca Tm4sf4 Mrpl16 Hsd17b2 Gadd45gip1 Cd63 Il1rap Psmc1 Fads2 Tram1 Prdx2 Arf5 Adipor2 Bri3 Ppa1 RT1-Da Akr7a3 Psme1 Atp5pb Plg Acads Lamp2 Abhd14b Urah
Cdc42 Babam2 Bola1 Psma6 Trappc6a Timm8a1 Mrps12 Hsbp1 Masp2 Ctsc Smim14 Gstt3 Fmo5 Psme2 Tmem14c Atp5mc2 Tmem205 Use1 Ndufb8 C4bpa Slco1a1 Sdf2l1 Fcgrt HSD3B Cela1
Micos10 Mgat4b Slc25a20 Tubb4b Cyp1a2 Anapc11 Acaa2 Snrnp25 Pbld1 Otc Cmc1 Asgr1
